# CPC006 HT29 24H-BRD-K25737009-40.0

Organism: Homo sapiens
Source: Enrichr library LINCS L1000 Chem Pert
Set type: genes differentially expressed after treatment with a drug or compound
Resource: https://clue.io/

Up-regulated or higher (282):
AASS ABHD2 ABI2 ACO2 ACOX1 ACTG1 ADCY2 ADCYAP1 ADH5 ADRA2A ADRA2B AGO2 AIRIM AK2 AKR1B1 AKR1C2 ALDH1L1 ANKRA2 ANP32A AP2S1 APOE APOOL APPBP2 ARHGAP19 ARHGAP28
ARHGEF10 ARHGEF3 ARID5B ARIH1 ARL8B ARMC1 ARSD ASB6 ATG9A ATP11A ATP1A1 ATP2B3 ATPAF2 ATXN10 ATXN2L AURKA AVIL AVP B4GALNT1 BAHCC1 BAP1 BCKDK BCL10 BCL6 BCL7C
BRD3OS BRS3 BSPRY BTF3P11 C11orf71 C2orf42 CACNG5 CALM3 CALU CAPG CAPRIN1 CAPZA2 CAV2 CBLL1 CCDC144A CCDC59 CCHCR1 CCKAR CCKBR CCL25 CCND1 CCND2 CCR9 CCT8 CD24
CD44 CD84 CDH3 CDK18 CDKN1C CEP104 CEP68 CEP72 CEP76 CEP85 CFH CHRD CLDN7 CLU CNTN1 COCH COPZ2 COX7C CPD CRBN CST8 CXCR3 CZIB DCAF11 DCC
DCTD DDX28 DDX31 DICER1 DLEC1 DNASE1L2 DPM2 DSN1 DTNA DUSP5 DYRK2 EDEM3 EGF EI24 ELF5 EMC7 ENSA EPN2 FAM149B1 FAM168B FBXL12 FLJ42627 FN1 FOSL2 FOXC2
FSCN1 GABRB3 GAPDH GAPVD1 GGT1 GGTLC1 GHR GJB3 GK2 GP9 GPC4 GPR107 GPR22 GRM5 GTF2E2 GTF2H2B GZMA HAVCR1 HDC HEBP1 HEMK1 HIGD1B HIGD2A HLF HLTF
HMX1 HNF4G HNRNPAB HOMER2 HSP90B1 HSPG2 HSPH1 HUS1 ICAM3 IDS IFT22 IKBKB IKBKE IL16 INHBE INVS IQCH IRS4 ITGA2 ITGA4 ITPR1 IVNS1ABP JPT2 KDM4A KIF18B
KLF9 KLHL21 KRT5 LAMA1 LIMCH1 LMO4 MAIP1 MAP2K2 MAP3K7 MBNL1 MEAK7 MEIS3P1 MELK MIA2 MOG MPC2 MPIG6B MT1G MTMR7 MYCBP NABP1 NBR1 NCR3 NEUROG3 NOS3
NPAS1 NPEPL1 NPHP4 NPRL3 NPTN NRCAM NREP NRXN2 ODR4 OGFOD3 OTOF P2RY13 P4HA2 PAGR1 PATJ PAX4 PBX1 PCM1 PHGDH PHKB PKLR PKP3 PLCE1 PLS1 PMEPA1
PMM2 POLG2 POP4 POU3F2 PPP3CA PRCP PRKAG2 PTK2B PTPRF PTPRJ QPCTL RABL6 RAD50 RAP1GAP RASGRP2 REEP4 REEP5 REG1CP RFPL2 RNF34 RPA1 RPA2 RREB1 SH3BP5 SORBS3
SOX11 SPACA9 SSBP2 SYK TADA3 TAF1A TAF4 TANK TAX1BP1 TBC1D1 TCP10L3 TG TLCD3A TLL2 TNFRSF11B TNK2 TRIM13 TSPOAP1 UBE2C UBQLN2 UTP25 VWA7 WASHC3 WFDC8 WSB2
XPNPEP2 ZC3H7B ZKSCAN5 ZNF586 ZNF783 ZNHIT2 ZNHIT6

Down-regulated or lower (162):
AAK1, ABHD5, ADAM3A, ADAMTS2, ADCY2, ADGRB3, ADK, ADM, AFM, AKR1C1, APOA1, ARHGAP26, ARPC4, ASGR2, ATG2B, ATP6V1D, ATXN7L1, AXIN1, B4GALT1, BACE2, BBLN, BID, BLMH, BRCA2, C11orf58,
C2, C6orf120, CACNA1I, CACNB1, CALM3, CAPNS1, CAPRIN1, CAPRIN2, CASKIN2, CASP7, CCT3, CCT7, CD164, CD46, CD47, CDC27, CDH2, CEP57, CEP97, CHERP, CHL1, CHRNE, CLDN18, CLEC5A, CLIC1,
CMAHP, CMPK1, COL1A1, COPB2, CPNE3, CPNE6, CRTC3, CRY2, CRYAB, CRYBB1, CRYZ, CSGALNACT2, CST7, CSTF1, CTAG2, CTNNA1, CUL4A, CXCR1, CYB5R2, CYB5R4, CYP1A1, DAG1, DDR1, DEGS1, DKC1,
DKK4, DNAH17, DNAH3, DOT1L, DPYS, DRG1, DUSP1, DUSP3, DYNLL1, DYRK1A, EFCAB14, EFNA4, EGFR, EID1, ELF4, EVA1B, EXOC7, EXT2, FAM111A, FAM222B, FAR2, FBXO11, FER, FEV, FGF12,
FOXK2, FPGT, FXYD7, GAB2, GABBR2, GALR3, GAP43, GAR1, GATA2, GNA12, GNB1L, GPR107, GRB14, GUCY1A2, GUK1, GZMK, H2BC8, HAND2, HDAC2, HDGFL3, HFE, IGSF3, IKBKB, IL1R1, JMJD6,
KAZN, KIF14, KYAT3, LRRC41, MAP3K12, MEF2C, MISP, MTCL1, NCK2, NRAS, NRP1, NRSN2, NT5DC2, NTRK2, NUP133, OPLAH, PIK3R4, PLSCR1, PPP1R17, PRKACA, PSMD10, PTK2, RAB27A, RBM6, RFX5,
SATB1, SCARB1, SRC, STAT5B, TAX1BP3, TSPAN4, TXNL4B, WNT6, ZMYM2, ZNF589, ZNF821, ZNF862
